# Tadalafil_NCI-H2122

Organism: Homo sapiens
Source: Harmonizome dataset Tahoe Therapeutics Tahoe 100M Perturbation Atlas
Set type: drug perturbation
Association: gene-drug perturbation associations by differential expression of gene following drug perturbation
Measurement: gene expression by RNA-seq

Tadalafil perturbation in NCI-H2122 cell line (Tahoe Therapeutics)

Increased expression (100):
- EGFR (epidermal growth factor receptor)
- ARHGEF12 (Rho guanine nucleotide exchange factor 12)
- PATJ (PATJ crumbs cell polarity complex component)
- ATP13A3 (ATPase 13A3)
- DSCAM (DS cell adhesion molecule)
- PTK2 (protein tyrosine kinase 2)
- AGAP1 (ArfGAP with GTPase domain, ankyrin repeat and PH domain 1)
- PHF3 (PHD finger protein 3)
- ARHGAP32 (Rho GTPase activating protein 32)
- RPS25 (ribosomal protein S25)
- RBM39 (RNA binding motif protein 39)
- BTBD9 (BTB domain containing 9)
- NAMPT (nicotinamide phosphoribosyltransferase)
- CTNNA1 (catenin alpha 1)
- RPL15 (ribosomal protein L15)
- BIRC6 (baculoviral IAP repeat containing 6)
- IGFBP5 (insulin like growth factor binding protein 5)
- SPTSSA (serine palmitoyltransferase small subunit A)
- C1orf21 (chromosome 1 open reading frame 21)
- N4BP2L2 (NEDD4 binding protein 2 like 2)
- USP9X (ubiquitin specific peptidase 9 X-linked)
- MACF1 (microtubule actin crosslinking factor 1)
- GSK3B (glycogen synthase kinase 3 beta)
- CTNND1 (catenin delta 1)
- TNPO3 (transportin 3)
- RAD21 (RAD21 cohesin complex component)
- UGCG (UDP-glucose ceramide glucosyltransferase)
- TRIM2 (tripartite motif containing 2)
- TASOR2 (transcription activation suppressor family member 2)
- KIF16B (kinesin family member 16B)
- TUSC3 (tumor suppressor candidate 3)
- MMAB (metabolism of cobalamin associated B)
- ASPH (aspartate beta-hydroxylase)
- PICALM (phosphatidylinositol binding clathrin assembly protein)
- USP53 (ubiquitin specific peptidase 53)
- FBXL17 (F-box and leucine rich repeat protein 17)
- TMF1 (TATA element modulatory factor 1)
- YWHAZ (tyrosine 3-monooxygenase/tryptophan 5-monooxygenase activation protein zeta)
- MBNL2 (muscleblind like splicing regulator 2)
- ZBTB20 (zinc finger and BTB domain containing 20)
- CAMK2D (calcium/calmodulin dependent protein kinase II delta)
- NAV2 (neuron navigator 2)
- GOLGB1 (golgin B1)
- CDC42SE2 (CDC42 small effector 2)
- RPS8 (ribosomal protein S8)
- TSC22D1 (TSC22 domain family member 1)
- AREG (amphiregulin)
- TBC1D22A (TBC1 domain family member 22A)
- BRD4 (bromodomain containing 4)
- APLP2 (amyloid beta precursor like protein 2)
- MSI2 (musashi RNA binding protein 2)
- SERPINE2 (serpin family E member 2)
- ARHGAP26 (Rho GTPase activating protein 26)
- ZNF207 (zinc finger protein 207)
- AFF1 (ALF transcription elongation factor 1)
- SOS1 (SOS Ras/Rac guanine nucleotide exchange factor 1)
- RPL9 (ribosomal protein L9)
- PHLDA1 (pleckstrin homology like domain family A member 1)
- WSB1 (WD repeat and SOCS box containing 1)
- PEAK1 (pseudopodium enriched atypical kinase 1)
- PGK1 (phosphoglycerate kinase 1)
- ESYT2 (extended synaptotagmin 2)
- PUM2 (pumilio RNA binding family member 2)
- TXNRD1 (thioredoxin reductase 1)
- PKP4 (plakophilin 4)
- SQSTM1 (sequestosome 1)
- TBC1D8 (TBC1 domain family member 8)
- AEBP2 (AE binding protein 2)
- LRBA (LPS responsive beige-like anchor protein)
- KDM5B (lysine demethylase 5B)
- ADAM10 (ADAM metallopeptidase domain 10)
- EPB41 (erythrocyte membrane protein band 4.1)
- ANKRD12 (ankyrin repeat domain 12)
- FAF1 (Fas associated factor 1)
- LAMA4 (laminin subunit alpha 4)
- LPP (LIM domain containing preferred translocation partner in lipoma)
- MYO6 (myosin VI)
- PTMA (prothymosin alpha)
- MAP7 (microtubule associated protein 7)
- ZNF292 (zinc finger protein 292)
- MACC1 (MET transcriptional regulator MACC1)
- WDR45B (WD repeat domain 45B)
- IGF1R (insulin like growth factor 1 receptor)
- DEK (DEK proto-oncogene)
- ZSWIM6 (zinc finger SWIM-type containing 6)
- MATR3 (matrin 3)
- HIPK2 (homeodomain interacting protein kinase 2)
- HMGB1 (high mobility group box 1)
- ARB2A (ARB2 cotranscriptional regulator A)
- RPS6KA3 (ribosomal protein S6 kinase A3)
- TRIP12 (thyroid hormone receptor interactor 12)
- CERT1 (ceramide transporter 1)
- CBFA2T2 (CBFA2/RUNX1 partner transcriptional co-repressor 2)
- PSD3 (pleckstrin and Sec7 domain containing 3)
- EIF1 (eukaryotic translation initiation factor 1)
- SLC38A2 (solute carrier family 38 member 2)
- ZFAND3 (zinc finger AN1-type containing 3)
- VMP1 (vacuole membrane protein 1)
- FAM13A (family with sequence similarity 13 member A)
- UACA (uveal autoantigen with coiled-coil domains and ankyrin repeats)

Decreased expression (100):
PDE4D, HSP90B1, GAPDH, LAMB3, ERRFI1, NDRG1, MYO1E, ELL2, ITGB1, PABPC1, MDM2, KRT17, SPAG9, MAST4, FNDC3B, GBE1, PLOD2, VIM, ANXA1, SERPINE1, IFIT2, ATP2C2, IGF2, PHLDB2, HSP90AA1,
BTG1, MXD1, CANX, HSP90AB1, TSC22D2, EXT1, TRIO, TEAD1, PPP2R2A, DOCK4, PLAUR, KYNU, VCL, HSPD1, HOOK2, BACE2, OGA, RTN4, CXCL8, SIPA1L3, PRRC2C, TNFRSF10B, CSNK1A1, RICTOR, ITGA2,
NPEPPS, PARD3, GRB10, FTH1, NR3C1, RB1CC1, DDX60, AKAP13, HELZ, EZR, PCBP2, PKM, RPS6, MEF2A, FLNB, RND3, FN1, P4HB, HSPA5, RUNX1, GPRC5A, MCTP2, CALU, MGAT5, AKAP12,
TRA2A, RPL23, RPS23, QKI, MORF4L2, TPM4, SMURF1, MAP4K4, GOLGA4, WAC, OSMR, S100A9, IGFBP3, KANSL1, JMJD1C, MED13, CD44, KMT2C, AKAP9, TAF1D, NCOA3, RERE, HNRNPC, DOCK5, RPL37A
